Gene list: CPC015 HEPG2 6H-sulpiride-10.0
Species: Homo sapiens
Database: Enrichr library LINCS L1000 Chem Pert
Set type: genes differentially expressed after treatment with a drug or compound
Resource: https://clue.io/

Up-regulated or higher (88):
- SNTB2 (syntrophin beta 2)
- CREM (cAMP responsive element modulator)
- HYOU1 (hypoxia up-regulated 1)
- HMGCS1 (3-hydroxy-3-methylglutaryl-CoA synthase 1)
- NISCH (nischarin)
- DCTD (dCMP deaminase)
- FXR1 (FMR1 autosomal homolog 1)
- CCL18 (C-C motif chemokine ligand 18)
- BLOC1S1 (biogenesis of lysosomal organelles complex 1 subunit 1)
- GNAI3 (G protein subunit alpha i3)
- MIIP (migration and invasion inhibitory protein)
- ADAMTS2 (ADAM metallopeptidase with thrombospondin type 1 motif 2)
- AURKA (aurora kinase A)
- ADPRH (ADP-ribosylarginine hydrolase)
- ACTB (actin beta)
- IFNA2 (interferon alpha 2)
- PIK3R4 (phosphoinositide-3-kinase regulatory subunit 4)
- DSP (desmoplakin)
- RALBP1 (ralA binding protein 1)
- ARTN (artemin)
- AAK1 (AP2 associated kinase 1)
- ZC2HC1C (zinc finger C2HC-type containing 1C)
- GTF2E2 (general transcription factor IIE subunit 2)
- ZWINT (ZW10 interacting kinetochore protein)
- CAPRIN2 (caprin family member 2)
- SPDEF (SAM pointed domain containing ETS transcription factor)
- PHGDH (phosphoglycerate dehydrogenase)
- CHD1L (chromodomain helicase DNA binding protein 1 like)
- CYB5R4 (cytochrome b5 reductase 4)
- RTF2 (replication termination factor 2)
- EYA1 (EYA transcriptional coactivator and phosphatase 1)
- B3GALT2 (beta-1,3-galactosyltransferase 2)
- NR0B2 (nuclear receptor subfamily 0 group B member 2)
- DEXI (Dexi homolog)
- ZNF287 (zinc finger protein 287)
- CLIC1 (CLIC family member 1)
- BAHD1 (bromo adjacent homology domain containing 1)
- ELK4 (ETS transcription factor ELK4)
- DNTTIP2 (deoxynucleotidyltransferase terminal interacting protein 2)
- P4HTM (prolyl 4-hydroxylase, transmembrane)
- MTF2 (metal response element binding transcription factor 2)
- CENPN (centromere protein N)
- HUS1 (HUS1 checkpoint clamp component)
- FOS (Fos proto-oncogene, AP-1 transcription factor subunit)
- ADGRB1 (adhesion G protein-coupled receptor B1)
- CDC42 (cell division cycle 42)
- CACNA1G (calcium voltage-gated channel subunit alpha1 G)
- ERG (ETS transcription factor ERG)
- ZXDB (zinc finger X-linked duplicated B)
- PGRMC1 (progesterone receptor membrane component 1)
- AGRN (agrin)
- AMZ2 (archaelysin family metallopeptidase 2)
- FMO2 (flavin containing dimethylaniline monoxygenase 2)
- SGF29 (SAGA complex associated factor 29)
- ESPN (espin)
- SNX6 (sorting nexin 6)
- CRELD2 (CRELD disulfide isomerase 2)
- KLHL35 (kelch like family member 35)
- NR0B1 (nuclear receptor subfamily 0 group B member 1)
- GYPA (glycophorin A (MNS blood group))
- KDSR (3-ketodihydrosphingosine reductase)
- HESX1 (HESX homeobox 1)
- CBX1 (chromobox 1)
- CCDC144A (coiled-coil domain containing 144A)
- PDLIM4 (PDZ and LIM domain 4)
- CD58 (CD58 molecule)
- CBLL1 (Cbl proto-oncogene like 1)
- GPAA1 (glycosylphosphatidylinositol anchor attachment 1)
- CIB2 (calcium and integrin binding family member 2)
- DCT (dopachrome tautomerase)
- SEC61A2 (SEC61 translocon subunit alpha 2)
- DOCK9 (dedicator of cytokinesis 9)
- BLNK (B cell linker)
- ZXDC (ZXD family zinc finger C)
- GABBR2 (gamma-aminobutyric acid type B receptor subunit 2)
- EIF4B (eukaryotic translation initiation factor 4B)
- APOOL (apolipoprotein O like)
- HTR3A (5-hydroxytryptamine receptor 3A)
- CSNK1G1 (casein kinase 1 gamma 1)
- DDAH1 (dimethylarginine dimethylaminohydrolase 1)
- BRAP (BRCA1 associated protein)
- AKR1C3 (aldo-keto reductase family 1 member C3)
- CUL9 (cullin 9)
- OXCT1 (3-oxoacid CoA-transferase 1)
- BUB1 (BUB1 mitotic checkpoint serine/threonine kinase)
- ATP6V0A2 (ATPase H+ transporting V0 subunit a2)
- HHLA1 (HHLA1 neighbor of OC90)
- AKR7A3 (aldo-keto reductase family 7 member A3)

Down-regulated or lower (97):
ABR ACAA2 ACD ACO2 AFF1 ALOX5AP ANGEL2 ANXA2P1 ANXA2P2 APBA1 ARFGAP1 ASAP3 ATP6V0E1 CAPG CASP1 CCDC15 CD7 CDC14B CEP85 CLEC11A CMAS CR2 CYP51A1 DMWD DPYD
DTX2 EDNRA ELN ENDOU FOXC2 FPR2 GATA1 HUS1 IDH3A IFT74 IFT81 IL12A IL6ST IPO13 IPO7 KIAA0894 KLHL26 KRT12 KRT6A LAMB3 LOXL3 LYST MAP2K7 MARK1 MFNG
MLEC MMP11 MTCL1 MTMR2 MVB12B NALF2 NAP1L1 NBEA NDN NOTCH2 NPAS2 NPEPL1 NPFFR1 NR3C1 NRCAM NRIP3 OR10J1 P2RY14 P2RY2 PDGFRL PNMA2 POU5F1P4 PPP1R14B RBCK1 RBPJ
REEP4 RFC5 RPAIN RPL18 RPL21 RPP38 RREB1 SASH3 SAT1 SIGLEC7 SLC27A3 SOX11 SYDE1 TADA3 TAF6 TBC1D13 TCL6 TES TJAP1 TXNRD2 ZKSCAN4 ZNF83
